# Bezafibrate-100 mg/kg in Corn Oil-Rat-Kidney-5d

Organism: Rattus norvegicus
Source: Enrichr library DrugMatrix
Set type: genes differentially expressed in rat or human cells and tissues after a compound
Resource: https://ntp.niehs.nih.gov/drugmatrix/

Up-regulated or higher (300):
Acaa1b, Acaa2, Acadl, Acadm, Acadvl, Acat1, Acox1, Acsl1, Acsl3, Acy1, Adh1c, Adtrp, Auh, Agrn, Ak3, Akr1b1, Alad, Amacr, Anapc5, Anxa1, Apcs, Aqp7, Arid2, Arl2bp, Arl6,
Arl6ip5, Asrgl1, Atp5f1a, Atp5mf, Atp5pb, Atp5po, Atp6v0e2, Bach1, Bcap31, Bend5, Bkgd, Bola3, Bri3, C1qbp, Cbx6, Ccl2, Ccng1, Cct5, Cd48, Cd53, Cd63, Cdc42, Chpt1, Cib1, Clcn1,
Clcnka, Clic5, Clpx, Clu, Clybl, Cmbl, Cndp1, Cnot8, Commd9, Coprs, Coq3, Cox7b, Cpt2, Crat, Cubn, Cux1-ps1, Cyb5a, Cyp2c11, Cyp2e1, Cyp4a8, Dcn, Ddc, Decr1, Dhdds, Dhfr,
Dnajc15, Dnpep, Dock8, Dusp2, Dusp3, Dusp7, Echdc1, Eci3, Elovl1, Emc10, Ephx1, Ethe1, Exosc4, Exosc5, Fah, Fcgrt, Fth1, Fxyd2, G6pc1, Galnt11, Gatm, Gbe1, Glmp, Glyatl2, Gpx2,
Gpx3, Grpel1, Gsta2, Gstp1, Gstt3, Gucy1b2, Hacl1, Hadh, Hadhb, Hmgn3, Hpgd, Hprt1, Hsbp1, Hsd17b1, Hspa4, Hspe1, Igfbp5, Il33, Incenp, Ing4, Inhbe, Inmt, Irgm, Itpa, Kank1,
Kcna2, Kgd4, Klc4, Klhl8, Krt7, Kynu, Lactb2, Lamp1, Lamp2, Lamtor1, Ldha, Ldhal1, Ldhd, LOC103690178, LOC494529, Lrig3, Lrpap1, Ltap1, Lypla2, Lyplal1, Macrod1, Map4k3, Mcrip2, Mdh2, Med20,
Miga2, Mlycd, Mpst, Mrpl11, Mrpl15, Mrpl17, Mrpl27, Mrpl53, Mrps24, Mrps27, Mrps30, Mrps33, Mrps5, Mtarc2, Napa, Ncbp1, Ndufa10l1, Ndufa3, Ndufaf8, Ndufb11, Ndufb8, Ndufs7, Nedd8, Nifk, Ninj1,
Nipsnap1, Nit1, Nme2, Nme4, Npc2, Nudt7, Osbpl9, Pabir1, Pacc1, Palm2akap2, Pcca, Pdk2, Pex11a, Pex5, Pgcka1, Phb2, Plac8, Plin3, Plpbp, Pnrc2, Podxl, Pold4, Polr2g, Ppif, Ppp2r1b,
Prdx1, Prdx2, Prlr, Psma6, Psmc1, Psmd3, Ptcd3, Pxmp4, Pyroxd2, Rab5if, Ralb, Ranbp1, Rassf5, Rbis, Rbks, Rbp1, Rbpms, Rere, Retreg1, Retsat, RGD1561181, RGD1564906, RGD1565157, Rnls, Rpl10a,
Rpl12, Rpl21, Rpl32, Rps10, Rps17, Rps19, Rps20, Rps3a, Rps8, S100a16, S100a4, Samm50, Sar1b, Sc5d, Scnm1, Sec22b, Selenof, Sf3b2, Shb, Slc16a1, Slc19a1, Slc22a1, Slc22a12, Slc22a18, Slc22a19,
Slc22a5, Slc25a10, Slc25a20, Slc27a2, Slc29a3, Slc31a2, Slc35b4, Slc6a13, Slc6a18, Snip1, Snrpel1, Sod1, Sostdc1, Stmp1, Stt3b, Sub1, Suclg1, Tceal8, Tcp1, Tfrc, Thada, Thap12, Timm10, Timm17a, Timm23,
Timm8a1, Tmbim6, Tmem134, Tmem141, Tmem14c, Tmem178a, Tmem205, Tmem82, Tmem97, Tnfsf12, Tnfsf13, Tprg1l, Tpt1, Trappc6a, Tspan12, Tspan8, Txn1, Uqcrc2, Uqcrh, Usp14, Vmp1, Vnn1, Washc3, Xylb, Zc3h15-ps3

Down-regulated or lower (300):
Anp32e Cxcl16 Zfp36l1 Ppp2ca Ltbp4 Atp5mc1 C1h11orf58 Rnf5 Bmp4 Creg1 Cryab Ctbp1 Eif5 Dio1 Rida Fbxw11 Tbc1d14 Mpc1 Spp1 Csde1 Acsm2 Slco1a1 Slc25a36 Prr14 Plekha1
Sparc Psmb7 Cdv3l1 Dab2ip Cltrn Gclc Nudt4 Myh9 Furin Haao Prss8 Pttg1ip Rin2 Vegfa Wbp2 Atrnl1 Plekhb2 Kat5 Nat8f3 Cpq Gclm Ggh Slco1a8 Hexa Gabarap
Fam20c Sephs2 Tubb5 Tsku Cdo1 Tceal9 Slc25a33 Dpp7 Copz1 Ostf1 Stmn1 Pnrc1 Dapl1 Mrfap1 Echdc2 Tardbp Cggbp1 Immt Scoc Lad1 Tspan3 Chd1l Ppp1cb Pgk1 C1qc
Mrps35 Txnip Tagln2 Pgrmc1 Snw1 Copa Hcfc1r1 Pkp4 Echs1 Hsd11b2 Fuom Psmd2 Serp1 Gc Khk Rpl6 Canx Rpl39 Msrb1 Rfk Siral2 Rab11a Slc25a25 Guk1 St3gal6
Cdc50a Cul3 Sdcbp Fbxo9 Psme4 Tmlhe Klf9 Mpp1 Copb1 Bckdhb Pip4k2c Atp1b1 Bmal1 Ugdh Sdhd Defb1 Thnsl2 Aldh6a1 Ppm1b Per1 Pnp Papss1 Rpl23 Rmnd5a Slc22a2
Nlgn2 Rbbp7 Wls Sdhb Rpl10 Slc6a8 Cpeb4 Arf4 Slc2a5 Snx3 Bsg Pecr Acta2 Micos10 Cd74 Clk4 Tns1 Cox18 Rps11 Vdac3 Cisd1 Clp1 Dao Rps15 Arl8b
Col4a5 Adss2 Hspa5 Manba Mgp Rhoa Selenbp1 Pnpla2 Osgin1 Cdh1 Bckdk Rapgef5 Use1 Akr7a3 Pah Psph Ccdc47 Nrep Trak1 Slc4a4 Coa5 Ndufb10 Sparcl1 Sertad1 Htra1
Atp5f1c Glod5 Pts Pccb Slc66a2 Tnfrsf12a Nit2 Rnf7 Fbln5 LOC120101643 Ipmk Zfp36l2 Anxa5 Etnk1 Tsc22d4 Atp5f1d Apoe C17h6orf62-ps1 Lyz2 Gpat4 UGT1A6 Tff3 Crem Cand1 Aadat
Slc37a4 Amfr Agxt2 Nlrp6 Ahcy Hmgn1 Dram2 Slc45a3 Gstm1 Gsta3 Prph Stx7 Zdhhc20 Degs1 Tmem39b Slc7a7 Tsc22d1 Rab17 Pck1 Selenop Acss2 Smagp LOC690109 Sft2d2 Slc3a1 Ccn2
Srrm2 Mtfp1 RT1-Da Cmpk1 Mgat4b Lrp2 Fahd1 Akr1a1 Rab11fip5 Rnpep Mesd Cryz Uap1l1 Id2 Dpp4 Btg2 Ube2b Babam2 Cotl1 Umod Ephx2 Ccni HIST1H4B Gdi2 Odc1
Rab29 Epb41l5 Lsm14a Fkbp5 Grn Slc38a2 Spag9 Taldo1 Iah1 Sert1 Hspa8 Cstb Depp1 Hipk1 Banf1 Spp2 Irf2bpl Rnf10 Plpp2 Ammecr1l Egf Uso1 Herpud1 Srsf5 Anpep
Tsc22d3 Nnt Ezr Tmem252 Ywhah Serping1 Src Hao2 Usp2 Tmx2 Sptbn1 Cavin3 Puf60 Atp6ap2 Ppp2cb LOC302085 Hnrnpk Cycs Slc25a3 C13h1orf115 Tmem256 Gldc Pdia3 Proc
